Gene list: Sunitinib_COLO 205
Species: Homo sapiens
Database: Harmonizome dataset Tahoe Therapeutics Tahoe 100M Perturbation Atlas
Description: Sunitinib perturbation in COLO 205 cell line (Tahoe Therapeutics)
Set type: drug perturbation
Association: gene-drug perturbation associations by differential expression of gene following drug perturbation
Measurement: gene expression by RNA-seq

Increased expression (100):
- SCD (stearoyl-CoA desaturase)
- B4GALT5 (beta-1,4-galactosyltransferase 5)
- RPL35A (ribosomal protein L35a)
- NPEPPS (aminopeptidase puromycin sensitive)
- CAB39 (calcium binding protein 39)
- RPS6 (ribosomal protein S6)
- C6orf132 (chromosome 6 open reading frame 132)
- BICRAL (BICRA like chromatin remodeling complex associated protein)
- BSDC1 (BSD domain containing 1)
- ARGLU1 (arginine and glutamate rich 1)
- CTNND1 (catenin delta 1)
- RPL34 (ribosomal protein L34)
- BCL2L1 (BCL2 like 1)
- ANXA4 (annexin A4)
- HIF1A (hypoxia inducible factor 1 subunit alpha)
- FTL (ferritin light chain)
- NIBAN2 (niban apoptosis regulator 2)
- EPB41L1 (erythrocyte membrane protein band 4.1 like 1)
- ARHGEF12 (Rho guanine nucleotide exchange factor 12)
- NRIP1 (nuclear receptor interacting protein 1)
- ITGA3 (integrin subunit alpha 3)
- MPHOSPH8 (M-phase phosphoprotein 8)
- NACA (nascent polypeptide associated complex subunit alpha)
- RPL31 (ribosomal protein L31)
- TSPAN15 (tetraspanin 15)
- ZMYM2 (zinc finger MYM-type containing 2)
- TAF15 (TATA-box binding protein associated factor 15)
- SREBF2 (sterol regulatory element binding transcription factor 2)
- GNAS (GNAS complex locus)
- MYO1D (myosin ID)
- NMU (neuromedin U)
- CTNNA1 (catenin alpha 1)
- LASP1 (LIM and SH3 protein 1)
- RPLP1 (ribosomal protein lateral stalk subunit P1)
- TRPC4AP (transient receptor potential cation channel subfamily C member 4 associated protein)
- RPL37A (ribosomal protein L37a)
- DDX17 (DEAD-box helicase 17)
- PNPLA7 (patatin like domain 7, lysophospholipase)
- EXOC1 (exocyst complex component 1)
- RPL36AL (ribosomal protein L36a like)
- CAMTA1 (calmodulin binding transcription activator 1)
- OGA (O-GlcNAcase)
- ITGB4 (integrin subunit beta 4)
- SH3RF1 (SH3 domain containing ring finger 1)
- RPL26 (ribosomal protein L26)
- MYO5B (myosin VB)
- RPL9 (ribosomal protein L9)
- CRYL1 (crystallin lambda 1)
- IL4R (interleukin 4 receptor)
- TPTEP2-CSNK1E (TPTEP2-CSNK1E readthrough)
- CLOCK (clock circadian regulator)
- KTN1 (kinectin 1)
- ITGA2 (integrin subunit alpha 2)
- MYL12A (myosin light chain 12A)
- ST13 (ST13 Hsp70 interacting protein)
- RNF13 (ring finger protein 13)
- PLEKHA7 (pleckstrin homology domain containing A7)
- HMGXB4 (HMG-box containing 4)
- USP12 (ubiquitin specific peptidase 12)
- ERGIC3 (ERGIC and golgi 3)
- MAPK8 (mitogen-activated protein kinase 8)
- BAZ1B (bromodomain adjacent to zinc finger domain 1B)
- EIF5B (eukaryotic translation initiation factor 5B)
- RPL37 (ribosomal protein L37)
- ICA1 (islet cell autoantigen 1)
- PADI1 (peptidyl arginine deiminase 1)
- SKIC3 (SKI3 subunit of superkiller complex)
- VPS13C (vacuolar protein sorting 13 homolog C)
- CAPN2 (calpain 2)
- RNF130 (ring finger protein 130)
- ELF3 (E74 like ETS transcription factor 3)
- DOCK6 (dedicator of cytokinesis 6)
- ESF1 (ESF1 nucleolar pre-rRNA processing protein)
- SEPTIN10 (septin 10)
- SECISBP2L (SECIS binding protein 2 like)
- NUMB (NUMB endocytic adaptor protein)
- RPL17-C18orf32 (RPL17-C18orf32 readthrough)
- TLCD2 (TLC domain containing 2)
- SNX1 (sorting nexin 1)
- DIAPH1 (diaphanous related formin 1)
- SUN1 (Sad1 and UNC84 domain containing 1)
- SET (SET nuclear proto-oncogene)
- RPS14 (ribosomal protein S14)
- RPS17 (ribosomal protein S17)
- SMAGP (small cell adhesion glycoprotein)
- NPLOC4 (NPL4 homolog, ubiquitin recognition factor)
- NCKAP1 (NCK associated protein 1)
- NEK7 (NIMA related kinase 7)
- ANXA11 (annexin A11)
- TMEM165 (transmembrane protein 165)
- PPP2R5E (protein phosphatase 2 regulatory subunit B'epsilon)
- KLHDC10 (kelch domain containing 10)
- NKAP (NFKB activating protein)
- RTN4 (reticulon 4)
- RASA2 (RAS p21 protein activator 2)
- CCDC82 (coiled-coil domain containing 82)
- FNBP1L (formin binding protein 1 like)
- TMTC2 (transmembrane O-mannosyltransferase targeting cadherins 2)
- RPS8 (ribosomal protein S8)
- ZC3H13 (zinc finger CCCH-type containing 13)

Decreased expression (100):
- EPSTI1 (epithelial stromal interaction 1)
- LMO7 (LIM domain 7)
- EGR1 (early growth response 1)
- GMDS (GDP-mannose 4,6-dehydratase)
- EZR (ezrin)
- MBNL2 (muscleblind like splicing regulator 2)
- HSP90B1 (heat shock protein 90 beta family member 1)
- SYNE2 (spectrin repeat containing nuclear envelope protein 2)
- STAT1 (signal transducer and activator of transcription 1)
- ANXA2 (annexin A2)
- FOS (Fos proto-oncogene, AP-1 transcription factor subunit)
- ZMYND8 (zinc finger MYND-type containing 8)
- B2M (beta-2-microglobulin)
- MACC1 (MET transcriptional regulator MACC1)
- PRKCA (protein kinase C alpha)
- SPTBN1 (spectrin beta, non-erythrocytic 1)
- EGLN3 (egl-9 family hypoxia inducible factor 3)
- ARHGAP26 (Rho GTPase activating protein 26)
- JUN (Jun proto-oncogene, AP-1 transcription factor subunit)
- SQSTM1 (sequestosome 1)
- ATP1B1 (ATPase Na+/K+ transporting subunit beta 1)
- GAPDH (glyceraldehyde-3-phosphate dehydrogenase)
- DNAJC15 (DnaJ heat shock protein family (Hsp40) member C15)
- PARP14 (poly(ADP-ribose) polymerase family member 14)
- CHST11 (carbohydrate sulfotransferase 11)
- PLSCR1 (phospholipid scramblase 1)
- GOLGB1 (golgin B1)
- MX2 (MX dynamin like GTPase 2)
- CCNL1 (cyclin L1)
- MYO1E (myosin IE)
- P4HB (prolyl 4-hydroxylase subunit beta)
- VMP1 (vacuole membrane protein 1)
- ERRFI1 (ERBB receptor feedback inhibitor 1)
- ERO1A (endoplasmic reticulum oxidoreductase 1 alpha)
- HSPA5 (heat shock protein family A (Hsp70) member 5)
- EPS8 (EGFR pathway substrate 8, signaling adaptor)
- SEC31A (SEC31 homolog A, COPII component)
- RNF213 (ring finger protein 213)
- ITGA6 (integrin subunit alpha 6)
- H1-0 (H1.0 linker histone)
- MSI2 (musashi RNA binding protein 2)
- IRF1 (interferon regulatory factor 1)
- SP100 (SP100 nuclear body protein)
- RBM39 (RNA binding motif protein 39)
- BCLAF1 (BCL2 associated transcription factor 1)
- FNDC3B (fibronectin type III domain containing 3B)
- NDRG1 (N-myc downstream regulated 1)
- P4HA1 (prolyl 4-hydroxylase subunit alpha 1)
- RIGI (RNA sensor RIG-I)
- RAB7A (RAB7A, member RAS oncogene family)
- PTMA (prothymosin alpha)
- LYZ (lysozyme)
- FNDC3A (fibronectin type III domain containing 3A)
- DSCAM (DS cell adhesion molecule)
- ENO1 (enolase 1)
- PKM (pyruvate kinase M1/2)
- INTS6 (integrator complex subunit 6)
- LCN2 (lipocalin 2)
- RUNX1 (RUNX family transcription factor 1)
- GCLC (glutamate-cysteine ligase catalytic subunit)
- CANX (calnexin)
- MEIS2 (Meis homeobox 2)
- PABPC1 (poly(A) binding protein cytoplasmic 1)
- DNAJC3 (DnaJ heat shock protein family (Hsp40) member C3)
- SPATA13 (spermatogenesis associated 13)
- XAF1 (XIAP associated factor 1)
- SPAG9 (sperm associated antigen 9)
- ABLIM1 (actin binding LIM protein 1)
- ARHGEF38 (Rho guanine nucleotide exchange factor 38)
- RABGAP1L (RAB GTPase activating protein 1 like)
- NEDD9 (neural precursor cell expressed, developmentally down-regulated 9)
- VCL (vinculin)
- BTBD9 (BTB domain containing 9)
- AHI1 (Abelson helper integration site 1)
- MX1 (MX dynamin like GTPase 1)
- MORF4L2 (mortality factor 4 like 2)
- LDHA (lactate dehydrogenase A)
- TRIM2 (tripartite motif containing 2)
- FOXP1 (forkhead box P1)
- EPHB2 (EPH receptor B2)
- ANXA1 (annexin A1)
- LOC102724023 (glutamine amidotransferase class 1 domain containing 3B)
- HLA-E (major histocompatibility complex, class I, E)
- ATXN1 (ataxin 1)
- FOSB (FosB proto-oncogene, AP-1 transcription factor subunit)
- TMC5 (transmembrane channel like 5)
- STAT3 (signal transducer and activator of transcription 3)
- MAML2 (mastermind like transcriptional coactivator 2)
- ABHD2 (abhydrolase domain containing 2, acylglycerol lipase)
- ZNF292 (zinc finger protein 292)
- ERN1 (endoplasmic reticulum to nucleus signaling 1)
- NKD1 (NKD inhibitor of Wnt signaling pathway 1)
- RAD51B (RAD51 paralog B)
- EIF2AK2 (eukaryotic translation initiation factor 2 alpha kinase 2)
- PGK1 (phosphoglycerate kinase 1)
- DDX60 (DExD/H-box helicase 60)
- PDIA3 (protein disulfide isomerase family A member 3)
- CALR (calreticulin)
- TNFRSF10B (TNF receptor superfamily member 10b)
- ANKHD1 (ankyrin repeat and KH domain containing 1)
